thiamazole-3815
Homo sapiens, Harmonizome dataset CMAP Signatures of Differentially Expressed Genes for Small Molecules

Set type: small molecule perturbation
Association: gene-small molecule associations by differential expression of gene following small molecule perturbation
Measurement: gene expression by microarray

Increased expression (97):
PODXL2 NPFF ATF6B DPF1 PGAP4 LTK PDE4A MC2R GPR15 TMPRSS11D NDRG2 GPX3 GIMAP6 PCDHGA3 RB1 METTL16 HAL IL10RA JAG1 POU2F2 ADPRH SLC22A7 CD6 INTS15 KITLG
USP22 GPD1 KIDINS220 JPH3 MAPK8IP3 MUC5AC GYPB ZNF440 UCHL1 LAIR1 SLC39A2 ACRV1 PTGIS PLD1 SOS2 CHAT FLVCR2 PSG4 PPP3R1 LIME1 EFR3B CCDC198 G3BP1 APAF1 CXCL9
TTC38 EYA2 TTC9 SRP72 CHST5 PAX4 CCNP EHMT1 TBX21 CEL LCOR NCLN CEACAM3 H2AC16 ANO3 ARHGEF17 ZCCHC4 KLK13 GUCA1B YIF1B KLHL11 MGC2889 LTBP4 MAU2 ANGPTL2
RAB11FIP3 SP110 RAB6A NPPB CRYAA ETV1 CRYGC HAMP SMG7 SPHK2 ATOSB AQP1 CDK18 IGHA1 NAALAD2 STK16 CACNA1D RPS14 DIAPH2-AS1 DENND1C FCGR2A UTY

Decreased expression (97):
CYTH3, INO80D, PRB3, MAP2, C3, KIAA0319L, DUSP9, SEC61A2, RPH3A, FGL1, ZNF652, NFKBIL1, DMTN, EXD3, BBC3, PRRG4, DTX2, RNF125, AKAP5, IL1RAPL2, PREX2, GPR21, SULT2B1, GREB1L, ADGRE2,
PMCHL1, OR7E156P, KCTD15, ZNF611, ZNF264, GABRB2, RIBC2, NOL12, ACSS3, NDNF, MARK1, MMP10, SLC68A1, NTNG1, H2AC15, OLFML2B, MMP2, GINS4, PLEKHB1, ZNF225, ZFHX2, VGF, GNG7, KIFC3, LIMD2,
TUBB2B, XPNPEP3, ZNF721, SCAMP5, KRT4, ZNF155, IFNA17, ARID3B, ARPIN, SLC35F5, ABHD18, PSMB9, ERN2, CAMKMT, ACADS, DDX51, FKRP, GPRIN2, KLHL25, SH3TC1, ZNF222, LYL1, GUSBP3, ZNF446, ZNF234,
PENK, TFCP2L1, GLB1L, EPN1, KRT34, COPZ2, SETD1A, ZNF442, ATP1A3, COX6A2, TIMM50, EFNA3, LRRC37A3, MINDY2, B3GALT4, PRF1, DBF4B, CLSTN3, CPED1, COBL, SUZ12P1, SCD5
